7d AAF
Rattus norvegicus, Enrichr library TG GATES 2020

Set type: genes differentially expressed in rat or human cells and tissues after a compound
Resource: https://toxico.nibiohn.go.jp/english/

Genes (1013):
Trim36, Cxcl11, Hcfc2, Erp29, Abcg8, Gla, Timm17a, Slco1a6, Atp5if1, Akap8, Wdr43, Ca2, Ifit2, Ero1a, Cbx1, Pex10, Hadhb, Btg3, Rnf4, Pfdn2, Paqr9, Tyms, Nup54, Agfg1, S100a10,
Psmd6, Ppp3ca, Ubac1, Asl, Idi1, Mterf3, Nhej1, Rab13, Rpl19, Rbm43, Rps16, Trim24, Pdgfrb, Cenpm, Nrg1, Fsaf1, Lig4, Tsku, Skap2, Gucy1b2, Selenop, Hykk, Pdcd2, Nudt16, Mak16,
Dst, Exosc9, Slc6a9, Clip2, Eif4g2, Efna1, Gulo, Comtd1, Ephx1, Pcmt1, Pfkfb1, Afm, Gsta3, Xylb, Frat2, Perp, Fam43a, Hsph1, Lamc2, Tsc22d1, Slc66a3, Ugt2b34l1, Krr1, Alas2, Chordc1,
Zmiz2, Gadd45a, Nupr1, Tinf2, Abhd2, Rnf19a, Sgcb, Scyl3, Fbxo46, Ltc4s, Selenok, Qrsl1, Psmd5, Inip, Arpp19, Lgals8, Uckl1, Pip4p2, Me3, Ciao2b, Nusap1, Veph1, Nipsnap1, Glyatl2, Kif20a,
Por, Rpusd3, Acsl3, Cox14, Rpl11, Ash2l, Aldh1a7, Slc16a12, Gstz1, Cryl1, Rig1, Polr2m, Alkbh1, Nr1i3, Arid4b, Ccnd1, Srxn1, Ptpn21, Lum, Plk2, Gjb2, Eci1, RT1-CE5, Gls2, Dgka,
Pdgfc, Bcl2l1, Smad5, Lsm12, GM20517, Tceal1, Dact2, Cdc42se1, Rprm, Aptx, Otub2, Slc25a20, Kin, Slc25a23, S100a9, Rhoa, Mocs2, DYNLT1A, Ubqln2, Gtf2f1, Gart, Slc6a8, S100a4, Rnps1, Arih2,
Cr1l, Cdk2ap1, Man2b1, Nucb2, Duoxa1, Ablim3, Fzd1, Lepr, Btg2, Gabarapl1, Abcc3, Nectin3, Dus1l, Scarb1, Jtb, Fgf1, S100a11, Svop, Wdr74, GM14744, Aen, Mphosph6, LOC100912041, Nqo1, Cenpw,
Eif6, Setd4, Extl1, Fn3k, Ech1, Hectd1, Snupn, LOC100913005, Selenos, Arl6ip1, Ube2c, Shmt2, Cyp2a1, Eci3, Wwox, Nek6, Rapgef4, Ube2t, Camsap2, Orc4, Adipor2, Slc10a2, Isyna1, Scrib, Rhbdf1,
Mix23, Rnf39, Tbcel, Idh2, Yars2, Alyref, Slc12a4, Faap20, Ccdc34, Agrn, Chmp4c, Eif1-ps3, Arhgap21, Ankrd40, Rnf14, Ppil4, Aspm, Ect2, GM20498, Polr1e, Csnk2a1, Esrra, Aimp2, Hbb-b1, Tmem47,
Top2a, TRIM34B, Gin1, Klf6, Sik2, Tnfrsf9, Bdp1, Paxbp1, Scarb2, Lox, Wwc3, Cmtm8, Cyp2a2, Ca1, Uba5, Gnai3, Ppm1a, Enpp3, Nectin1, Prtg, Slc39a8, Mrpl49, Pdk1, Hspa4l, Tpd52,
Slc66a2, Mbtd1, Orc3, Blcap, Sfmbt1, Hfe, Gclc, Atp6v1d, Fga, Crppa, Nudcd2, Nosip, Dio1, Casp3, CBM2, Pno1, Slc5a6, Dhrs3, Slc6a13, Gpt, Ano7, ALDR5, Dpy19l3, Txnrd1, Cyp4a8,
Mxi1, Dspp, Ets2, Rbp7, Epb41l5, Coq10a, Ttc39b, Cyp1a1, Chek1, Usf2, Mafk, Slc60a2a, Plscr1, Serpina7, Tsc22d2, Btbd10, Phc1, Arhgef28, S100a8, Krt19, Dnm1l, Inpp1, Acot9, Sall1, Tmem131,
Glrx3, AMD2, Dglucy, Zdhhc2, Dync1h1, Pigt, Gid4, Cdadc1, Itgav, Acsl1, Fan1, Unkl, Hdc, RGD1559600, Abhd4, Fsd1l, Abcb1a, Elovl5, R3hdm2, Serpina6, Commd3, Gfra1, Spink1, Gpld1, Mmd2,
Gjd3, Gsr, Ermard, Sds, Dhx30, Pex11a, Acot4, Dpyd, Akr7a3, Mtrf1l, Slc22a30, Cyp4a3, Crip2, Pef1, Cmip, Cyp3a18, Slc3a2, Eps8l2, Zfand2a, Dapk3, Acot7, Nfe2l2, Slc20a1, Lto1, Abcg5,
Mki67, Papss2, Tma16, Prelid2, Chd9, Dao, Acacb, TCPM1, Prodh1, Lpl, Pttg1, Tspan33, Hacd3, Synpo, Mboat1, Plk1, Nudt5, Cyp2t1, Slc33a2, Ilf2, Gria3, Frmd8, Sptan1, Cyp4f4, Lgals2,
Appl1, Rtn4, Slc25a21, Csnk2b, Rad17, Nthl1, Plaat3, Spin2b, Msmo1, Prss32, Adam15, Hacl1, METTL7A1, Ppia, Zfp292, Tnrc6c, Alox15, Rbbp8nl, Ddhd1, Tmem123, Igf2r, Pln, Me1, SCPRO2, Tmem43,
Dcn, Sult1c2a, Ddah1, Hsdl2, Edem1, Ca5a, Cyp1a2, Pdlim1, Cd302, Lyrm2, Srsf4, Nipal2, Ppid, Dzip3, LOC100912449, Tmem106b, Nutf2, Nectin2, Kcmf1, Kcnk4, Inhbc, Cyp4a1, Krt10, Fxr1, Rpp40,
Lrrfip1, Tubgcp2, Arhgef19, Eola1, Dph3, Eri2, Cgrrf1, Snap29, LOC102553824, Cc2d1b, C8h11orf52, Psmd13, Klrg1, Cemip, Smarca2, Ugt2b1, Tacc2, Snx10, Adgrg2, Csrp2, Cdkn3, Sqstm1, Ralgapa1, Ivd, C8b,
Slc25a48, Ccng2, Vwa8, Kifc1, Gpt2, Tubb4b, Hyal3, Rbck1, Gch1, Il13ra2, C8g, Pla1a, Csrp1, E2f2, Cers6, Bzw1, Arhgap35, Hmox1, C18h18orf32, Tmem120a, Cystm1, Tpm3, Tmem143, Bud23, Zc3h14,
Ca3, Pigz, Pak1ip1, Enpp2, Slc17a4, Dclre1a, Ppif, Rps15a, Cstf3, Mal2, Arap2, Oaf, Mgst2, Pi4k2b, Jund, Cap1, Dhrs7b, Crybg2, Ppp2cb, Coq10b, Gypc, Steap3, Rnf152, Nus1, Eppk1,
Dut, Jam3, Tnfrsf12a, Uri1, Cenpk, Sac3d1, Riok2, Nox4, Rnf25, Ptprs, Dnaaf9, Abcb9, Sh3glb1, Pabpc1l2a, Pbk, Mmp2, Cldn25, Acad10, Vxn, IRGM1, Slc25a13, Rad23b, Cdc20, Pals1, Gpatch11,
Oplah, Lama5, Golph3l, Mok, Xkr8, Cpsf6, Krt87, Pafah1b2, Apoa2, Dele1, Dgkd, Crot, Ppib, Ufd1, Orai3, Foxa1, Oxsm, Arl4a, Mreg, Rhoc, Psme4, Pfn1, Stac3, Plaa, Nme1,
Apbb2, Elapor1, Abcc8, Serpina4, Ciz1, Pet100, Sdf2l1, Spsb1, Kdm5a, Aifm2, Siral2, Hmmr, Scamp5, Slc25a33, Amn1, Mat2a, Cd14, Myo1d, Bet1l, Acmsd, Casp6, Klhl9, Enc1, Atp2a2, Gstp3,
Cdkn1a, Rad51b, Gmfb, Tmem163, Fip1l1, Lysmd2, Nr3c1, Wdr11, Thyn1, Jak1, P4ha1, Hoga1, Npdc1, Sgk1, Crebzf, Immp2l, Gas5, Cxcl9, Ipo5, Ripk4, Apob, Mims2, Arsb, Herc6, Rassf1,
Gnat3, Hao2, Fabp2, Cpq, Zfp61, Epcam, Atp6v1f, Phlda3, LOC257642, Snrpd3, Mdm2, Acot2, Ndufaf4, Rab6a, Akr1b7, Anxa7, Fxyd3, Nme4, Rmc1, Rhobtb1, Gphn, Dmgdh, Kif22, Pmm1, Gss,
Mybl1, Slc22a17, Prmt5, Brix1, Slc17a3, Tagln2, Ddx20, Rgs2, Rprd1b, Bche, LOC100912167, Plaat1, Bmf, Fxyd1, Exosc4, Cmpk2, Ccdc86, Lect2, Dhtkd1, Pdp1, Mt2, Fam13b, Hnrnpul1, Rangrf, Palmd,
Pmepa1, Vnn1, Dph6, Pafah1b1, Sel1l, Ifrd1, Nrcam, Smc2, Raph1, Ethe1, Igtp, Adam8, Osbpl11, Ugt2a1, Cmbl, Katna1, Yeats4, Stx2, Sec11c, Sf3b3, Ccdc66, Selenot, Hmgcr, Macf1, Irgm2,
Rap1b, Entpd5, Ptgis, Vps36, Cdk1, Anxa2, U2af1, Mphosph10, Sub1, Polb, Sulf2, Use1, Ctdspl2, Sult2a6, Ablim1, Phgdh, Mtif2, Ftsj3, Mgat4b, Mmgt1, Taok1, Ptgfrn, Zwint, Lrp1, Cited2,
Ergic1, Pck1, Myadm, Degs1, Pop5, Cryab, Ppp1r12a, Obp3, Ccndbp1, Pdia6, Rev3l, Slfn3, Amacr, Ube2k, Zfp654, Ufl1, Cxcl10, Rmp24, Ppp2r2d, Mrpl50, Prex1, Tcf12, Swi5, Tle3, Pdcl3,
Pla2g12a, Narf, Uroc1, Mgmt, Selenoi, Pter, Limk2, Cnn3, Cdkn2c, P2ry2, Hamp, Trib3, Macrod1, Map3k20, Wtap, Usp24, Sri, Tp53inp1, Nxpe2, Corin, Ppp2r1b, Cpne2, Cidea, Stat2, Echdc3,
Tusc3, Fam8a1, Crebl2, Crat, App, Smim14, Zmat3, Akap8l, Smad4, Aldh1a1, Zfp703, SUPT4A, Cmtm6, Hdgfl3, Rhob, Ubl3, Crem, Thoc5, Surf4, Pdia3, Eef1d, Gstm4, Slc22a8, ZFP750, Mcm10,
Mrpl52, Gtse1, Bclaf3, Hnrnph1, Nop56, Slc35b2, Abcc4, Mtmr2, Mgp, Brk1, Hdac2, Pcsk7, Ppat, Acad9, Usp15, Cebpg, Cd46, Brd4, Ints4, Micall2, Cd9, Scyl2, Hyls1, Fads2, Ccna2,
Nim1k, Rnf144a, Egln3, Ppp4r2, Ppp1r10, Ivns1abp, Fundc2, Isoc2b, Acsf2, Ndufa8, Cyp3a23-3a1, Tctn1, Hace1, Hsd17b10, Them7, Acat2, Wnk1, Alas1, Phlda2, Aimp1, Ang, Trmt10b, Abtb3, Rnf169, Atrn,
Eed, Coa5, Timm8b, Rfx7, Timp1, Ifnar2, Krt20, Flot1, Traf4, Pten, Cyp2j4, Amotl2, Trim5, Zfp90, Lrpprc, Cyp4f17, LOC100909491, Cdkn2aip, Slc35e3, Praf2, Pprc1, LOC102553917, Insig2, Spc24, Dnajc7,
Slc30a3, Gnmt, LOC134484068, Pawr, Nsd3, Fdps, Zswim8, Clk4, Igfbp2, Abca1, Cd24, Tap1, Atp1a1, Scfd2, Itsn2, Glyctk, Popdc2, Inhbe, Ghrl, Tmem38b, Tmed3, Lbp, Ehhadh, Rex1bd, Stk24, Slc43a1,
Ddit4, Cd276, Mrps18b, Rps27l, U2surp, Ccdc167, Chdh, Fat1, Ikbip, Myo5b, Nsmce1, Ddit3, Rnf19b, Spc25, Tubb6, Hapln3, Slc39a6, Mims1, Foxh1, Ifitm3, LOC100910949, Copg1, Sqle, Ttc9c, Zbtb18,
Zdhhc23, Abca8, Apol7a, Pik3c2g, Prom1, Slc25a28, Phf6, Abcc2, Zfp612, Nxt2, Ubxn4, Shld2, Icam1, Knstrn, Tango6, Htatip2, RT1-S3, Poglut3, Foxn3, Isoc2a, Nrep, Ssr3, Orai1, Irs3, Ilkap,
Eif3g, Slc12a2, Nhlrc2, Kiaa0040, Ssx2ip, Rcbtb1, Pdcd4, Ctsc, Cyp2d4, Id1, Dimt1, Neu2, Itga6, Rnase4, Trappc9, Rad23a, Ctdsp2, Cyria, Zng1a, Tspan8, Slc46a3, Cdc50b, Otc, Aplnr, Smim7,
Leng1, Srd5a1, Mknk2, Hspb1, Fhit, Pdia4, Slc27a5, Zfp688, Ccnb1, Ercc6, Srrd, Manf, Aldh1l2, Zc3h15, Gdf15, Col18a1, Creld2, Ramac, Gstm3, Pde4b, Fdft1, Tardbp, Cdkn1c, Dab1, Aig1,
Arhgap24, Med12, Ccdc28a, Fyco1, Sugct, Exoc5, Hexim1, Stbd1, Exosc1, Cep76, Klf11, Slc6a4, Rab11fip4, Cyp2u1, Mybl2, Pdgfa, Itsn1, Sez6, Tmem140, S100a6, St6galnac3, B4galt5, Pias3, Hyou1, Cyp2j3,
Cyb5r3, Cdca3, Psd3, Jun, Zfp511, Cimap1b, Prxl2b, Catsperz, Ldhd, Slc46a1, Ccng1, Zpr1
